# benfotiamine-6032

Organism: Homo sapiens
Source: Harmonizome dataset CMAP Signatures of Differentially Expressed Genes for Small Molecules
Set type: small molecule perturbation
Association: gene-small molecule associations by differential expression of gene following small molecule perturbation
Measurement: gene expression by microarray

Increased expression (99):
CHD5, SNCA, ARID3B, GCNT4, FN1, AMT, CDH6, KIF1C, RGS5, KIR2DS1, GABRR2, ICOSLG, NFKBIB, OGDHL, POU2F2, BRF1, CLCN7, EFS, MS4A6A, TENT5C, A4GNT, ALX3, STK24, CACFD1, PDE10A,
PRDM1, MS4A1, TAOK2, CROCC, BST2, SLC9A7, PML, GSTA3, ATN1, SHFL, TBL1Y, RIC3, MLLT10, SLC6A16, DOK4, ADAM12, ECE1, KEL, TRIM15, TTC38, CD40LG, WDR55, KIF25-AS1, GNAS, CD200,
RHEB, NCAM1, CYP2A7, SLC25A30, HOXA11, FLOT1, SLC35D1, LYZL6, SNCAIP, ADAM22, HROB, CA10, EBI3, BIRC7, MED25, LHX3, ZNF446, MRPL41, COL13A1, CPNE7, FGF9, CHRNA10, GRM7, UNC5B, PLAAT1,
AGAP2, ALOX5, BTF3P11, CCPG1, SIT1, ANK1, SPOCK2, CPB2, INKA2, KCNJ15, PDE2A, BIN1, BSN, CLEC3B, CD58, JPH3, NTN1, FLI1, MIER2, DAB2, OR1F2P, GPR37, UPK3A, MAPK14

Decreased expression (98):
- ACTL8 (actin like 8)
- ADGRE5 (adhesion G protein-coupled receptor E5)
- ADM (adrenomedullin)
- ALPK1 (alpha kinase 1)
- ANKRD36 (ankyrin repeat domain 36)
- ANP32A-IT1 (ANP32A intronic transcript 1)
- APBB3 (amyloid beta precursor protein binding family B member 3)
- ATP7A (ATPase copper transporting alpha)
- AUTS2 (activator of transcription and developmental regulator AUTS2)
- B3GNT3 (UDP-GlcNAc:betaGal beta-1,3-N-acetylglucosaminyltransferase 3)
- C14orf93 (chromosome 14 open reading frame 93)
- C1QTNF3 (C1q and TNF related 3)
- CAPG (capping actin protein, gelsolin like)
- CAPRIN2 (caprin family member 2)
- CHST10 (carbohydrate sulfotransferase 10)
- CHST8 (carbohydrate sulfotransferase 8)
- CRYBB2P1 (crystallin beta B2 pseudogene 1)
- DNMT3A (DNA methyltransferase 3 alpha)
- DYSF (dysferlin)
- EHMT1 (euchromatic histone lysine methyltransferase 1)
- ELOVL4 (ELOVL fatty acid elongase 4)
- FAN1 (FANCD2 and FANCI associated nuclease 1)
- FILIP1L (filamin A interacting protein 1 like)
- FKBP1B (FKBP prolyl isomerase 1B)
- FLCN (folliculin)
- FMO4 (flavin containing dimethylaniline monoxygenase 4)
- FMOD (fibromodulin)
- FOSL1 (FOS like 1, AP-1 transcription factor subunit)
- FOXN2 (forkhead box N2)
- GABRB2 (gamma-aminobutyric acid type A receptor subunit beta2)
- GADD45G (growth arrest and DNA damage inducible gamma)
- GATA4 (GATA binding protein 4)
- GLS2 (glutaminase 2)
- GNG4 (G protein subunit gamma 4)
- GPR19 (G protein-coupled receptor 19)
- GRB7 (growth factor receptor bound protein 7)
- GRPR (gastrin releasing peptide receptor)
- GSTCD (glutathione S-transferase C-terminal domain containing)
- HOXA4 (homeobox A4)
- HOXC5 (homeobox C5)
- IFITM1 (interferon induced transmembrane protein 1)
- INO80D (INO80 complex subunit D)
- IQSEC2 (IQ motif and Sec7 domain ArfGEF 2)
- JMJD4 (jumonji domain containing 4)
- KIAA0319L (KIAA0319 like)
- KMT5A (lysine methyltransferase 5A)
- KYAT1 (kynurenine aminotransferase 1)
- LMO2 (LIM domain only 2)
- LRP5L (LDL receptor related protein 5 like (pseudogene))
- LY6D (lymphocyte antigen 6 family member D)
- MALL (mal, T cell differentiation protein like)
- MAP3K1 (mitogen-activated protein kinase kinase kinase 1)
- MICOS10P1 (MICOS10 pseudogene 1)
- MID1IP1 (MID1 interacting protein 1)
- MXD3 (MAX dimerization protein 3)
- MYO1E (myosin IE)
- NDE1 (nudE neurodevelopment protein 1)
- NPIPB15 (nuclear pore complex interacting protein family member B15)
- NPIPB3 (nuclear pore complex interacting protein family member B3)
- PLEKHG6 (pleckstrin homology and RhoGEF domain containing G6)
- PLEKHO2 (pleckstrin homology domain containing O2)
- POLL (DNA polymerase lambda)
- POMT2 (protein O-mannosyltransferase 2)
- POR (cytochrome p450 oxidoreductase)
- PTPN13 (protein tyrosine phosphatase non-receptor type 13)
- R3HCC1L (R3H domain and coiled-coil containing 1 like)
- RAB3IL1 (RAB3A interacting protein like 1)
- RGS2 (regulator of G protein signaling 2)
- RHOBTB2 (Rho related BTB domain containing 2)
- RNF2 (ring finger protein 2)
- RTL10 (retrotransposon Gag like 10)
- SHARPIN (SHANK associated RH domain interactor)
- SLC66A1 (solute carrier family 66 member 1)
- SLIT2 (slit guidance ligand 2)
- SNAPC2 (small nuclear RNA activating complex polypeptide 2)
- SND1-IT1 (SND1 intronic transcript 1)
- SPAG4 (sperm associated antigen 4)
- SPSB1 (splA/ryanodine receptor domain and SOCS box containing 1)
- STEEP1 (STING1 ER exit protein 1)
- SUSD4 (sushi domain containing 4)
- TBC1D17 (TBC1 domain family member 17)
- TESC (tescalcin)
- THBS3 (thrombospondin 3)
- TICAM1 (TIR domain containing adaptor molecule 1)
- TLE5 (TLE family member 5, transcriptional modulator)
- TRDMT1 (tRNA aspartic acid methyltransferase 1)
- UBTD1 (ubiquitin domain containing 1)
- UNC119 (unc-119 lipid binding chaperone)
- USP27X (ubiquitin specific peptidase 27 X-linked)
- VPS9D1 (VPS9 domain containing 1)
- WDR33 (WD repeat domain 33)
- ZBTB48 (zinc finger and BTB domain containing 48)
- ZDHHC11 (zDHHC palmitoyltransferase 11)
- ZKSCAN3 (zinc finger with KRAB and SCAN domains 3)
- ZNF286A (zinc finger protein 286A)
- ZNF324 (zinc finger protein 324)
- ZNF552 (zinc finger protein 552)
- ZNF770 (zinc finger protein 770)
